Organism: Homo sapiens
Source: Enrichr library LINCS L1000 Chem Pert Consensus Sigs
Set type: genes differentially expressed after treatment with a drug or compound
Resource: https://maayanlab.cloud/sigcom-lincs/#/Download

Up-regulated or higher (248):
PEG3, REV3L, FAM3C, MTUS1, APOA1, PCP4, MAGED1, NCK1, LGALS3BP, MT1X, PCNA, SERPINB5, JAM3, TMEM123, SERPINB2, MT1E, GINS1, ALB, RPS4Y1, NDUFAF4, SPG21, S100P, CLCA4, VAMP1, HOXB2,
SLC27A6, CUL1, YBX3, DLK1, AKR1B10, MAVS, ARHGDIB, FGB, TFPI2, SERPINB3, TFF3, DCTD, KRT6A, FNDC3B, MMP7, NTS, TMEM230, POSTN, GTF2A2, ACKR3, SLC35G2, NRN1, FKBP1B, BMP2, SERPINA1,
GCNT3, ADA, ZHX2, HOPX, KLK7, FABP5, SREK1, TTN, IGFBP2, CXCL10, PLSCR4, GOLGA8A, SERPINE2, SYPL1, DCPH1, ELP5, RARRES1, PTS, SIRPA, NDRG2, CXCL13, PLK2, SERINC5, CP, VLDLR,
CST3, PRNP, POLG2, GPX1, DUOX2, KLK10, CRYAB, TRIM22, KLK6, ZSCAN18, SLN, LIPG, PLAC8, UBE2A, PDZK1, FIS1, RGS5, IGFBP6, CLIC3, TAP1, PLPP1, APOBEC3G, PLA2G2A, SPON1, STAR,
IL1R2, AKR1C3, AKR1C2, MUC5AC, LCN2, POU2AF1, TYMS, SCD5, RNASET2, NPY1R, ECD, FBXL5, FLT3, CAV1, PDIA3, GCH1, KLK8, IGSF1, SOX17, DAPK1, MYOF, ABAT, FN1, IDH3B, SCG5,
ASAP2, LMO2, ARMCX1, MT1M, ZBED2, DDHD2, CASP10, TAP2, TGM3, HHEX, SIAH2, ALDH1A1, GRK5, ITGA6, TRIM16, EZH2, CLTB, ADGRG6, WFDC2, SERPINB4, SOD2, SERPINB9, CD164, PLAAT4, NR0B1,
CYP26B1, MATN2, MYRF, ATP1A2, CXCL5, TSPAN8, HK2, ANXA1, MGP, PPARG, SAP30, GPX3, PTHLH, WTAP, CHMP2B, PSIP1, AKR1C1, PSMB9, SLC16A1, LYZ, UPK1B, CD200, RHOH, KLHL41, MUC5B,
CYBA, SOX11, IRF1, BEX4, C3, IFNGR1, SELENOP, REG1A, GLOD4, TFF1, SERPINA3, RAB40B, ABLIM1, UGT2B17, GALNT14, SNX5, GCLM, IFI16, DTX4, APOB, TSPAN7, TPD52L1, REG3A, KLK5, GSTA4,
KLHL21, HLA-B, STEAP1, AHNAK, SPARCL1, HLA-C, RNH1, RAD23B, OLFML2A, NRCAM, ITM2A, ITM2C, GPC3, HSPA14, CCND2, PSMB8, MBOAT7, FGA, MCM2, BACH2, TCP1, ALDH3A1, FMOD, GRB14, AGT,
CDC20, SST, F2RL1, IGFBP5, RBP1, UCHL1, PCLAF, MZB1, JCHAIN, GAB2, MT1F, HLA-F, MYO5C, CA2, FCGBP, ADGRG2, ACTA1, HACD3, BEX1, CD93, GBP1, NID1, NID2

Down-regulated or lower (246):
ABCC3, ABHD2, ACOT9, ACOX2, ACSL5, ADAM12, ADH5, ADIRF, AHNAK2, AKAP8L, AKR7A2, ALDH6A1, ANXA3, AQP3, ARL4A, ASB9, ATOX1, ATP5PD, AXL, BHMT, BIK, BPI, BRINP3, C6, CAST,
CAVIN3, CCN2, CCNF, CD52, CD84, CDC42EP3, CDKN1B, CEMIP, CETN3, CHAC1, CHI3L1, CHRNA3, CIT, CLDN8, CLEC7A, CLGN, CNIH4, CNPY3, COL11A1, CRISP3, CSRP2, CST1, CTSZ, CXADR, CXCL14,
CYFIP2, CYP4A11, CYP4B1, CYP51A1, DAB2, DACH1, DACT1, DCAF7, DDAH1, DDT, DEGS1, DENND1B, DFFA, DIPK1A, DKK1, DYRK3, EBP, ECM1, EDNRA, EFNB2, EIF1AX, ENAH, ENDOG, ENO2, EPHX2,
FBLN1, FBP1, FDPS, FGR, FPR1, GNG11, GNMT, GRB7, GREM1, GTF3A, GUK1, HMGCS1, HNMT, HOXC10, HPCAL1, IARS2, IER2, IL20RA, IL7R, ITGA8, ITGBL1, KAT2B, KCNMA1, KCNN4, KCTD12,
KIF14, KLF5, KRAS, LDLR, LIMCH1, LOXL2, LRRC15, LTBP1, LYPLA1, MAGEA1, MAGEA3, MAGEA6, MAN2B1, MARCKS, MARK2, MCUR1, MEA1, MEIS2, MFAP2, MGLL, MICAL2, MKRN1, MMP19, MRPS16, MRPS31,
MSMO1, MYO1B, MYO6, NACC2, NBEA, NDNF, NDRG1, NDUFB7, NEBL, NENF, NFATC3, NFIB, NINJ2, NME5, NME6, NR2F1, NUAK1, NVL, NXN, OLR1, OSBPL10, P4HA1, PAEP, PAPSS2, PARP8,
PBX3, PCOLCE, PCOLCE2, PCSK1N, PCTP, PDE2A, PDGFRA, PDLIM7, PDPK1, PFKL, PGAM1, PHF20, PID1, PIN1, PIP, PLEKHF2, PLPPR4, PLXNA1, PLXNB2, PMEPA1, POLR1D, PPFIBP2, PPM1H, PPOX, PPP2R3C,
PRDX4, PRKCSH, PRPS2, PRR16, PRSS21, PSPH, PTMS, PTX3, QDPR, RAB14, RGS1, RNF43, ROBO1, S100A2, SCD, SCGB1A1, SDC4, SFXN3, SHB, SIX2, SLC14A1, SLC1A1, SLC22A4, SLC25A1, SLC27A2,
SLC47A1, SLITRK5, SMURF2, SMYD2, SPAG16, SPOCK1, SPRY2, STUB1, SURF1, SUZ12, SYBU, TACC1, TBXA2R, TFPT, THBS1, TIMP3, TMC5, TMEM106C, TMEM158, TMEM160, TOB1, TOM1L1, TPSB2, TREM1, TRPS1,
TSC22D1, TSPAN4, TTC38, TUBB2B, TWIST1, TXNDC9, UFM1, VDR, VEGFA, VEZF1, VWA8, WBP2, WFDC1, XPNPEP1, YTHDF1, ZBTB18, ZCCHC24, ZMYND8, ZNF395, ZNF586, ZNF91

Gene set: BJM-HSC2-10
